Organism: Homo sapiens
Source: Harmonizome dataset Tahoe Therapeutics Tahoe 100M Perturbation Atlas
Set type: drug perturbation
Association: gene-drug perturbation associations by differential expression of gene following drug perturbation
Measurement: gene expression by RNA-seq

Increased expression (100):
HSP90B1, HSPA5, DSCAM, GOLGA4, HSP90AB1, MDM2, GFPT1, OGA, CEMIP, TNFRSF10B, SLC7A11, RNF43, HNRNPA2B1, CALR, FAM13A, CANX, ZFAND3, RPL7, MBNL2, RBM39, GPRC5A, AHNAK, NPM1, FAT1, EREG,
CD46, EIF1, RNF145, MED13L, KIF5B, PRRC2C, BIRC6, NEBL, PTEN, HSD17B12, GOLGB1, ZNF292, GARS1, TXNIP, H1-0, PDIA4, TXNRD1, S100P, RAD21, GPHN, DSPP, CEMIP2, ATXN1, EIF4B, MON2,
PGK1, TGFBR2, EEF2, MBD5, AKAP9, PRELID2, BTBD9, AP2B1, APLP2, SEC31A, SPTBN1, ESYT2, TRIO, TMTC2, PDIA3, CSNK1A1, TNKS, PNN, TAF1D, FNDC3B, YTHDC1, UBA6, CHD1, KDM2A, DNAJC5,
NUP58, FOXJ3, PCBP2, RBPJ, COG5, SLC35A3, HSPD1, SEL1L, KDM3A, IARS1, CDK19, MTHFD2, PCM1, DDIT4, AFDN, NCOR1, ZMYM2, SETD5, ANKRD11, CCNY, CNOT1, CDH17, ARF4, HDLBP, TRIM2

Decreased expression (100):
- ATP1B1 (ATPase Na+/K+ transporting subunit beta 1)
- TPT1 (tumor protein, translationally-controlled 1)
- NPSR1 (neuropeptide S receptor 1)
- TMSB10 (thymosin beta 10)
- MUC5AC (mucin 5AC, oligomeric mucus/gel-forming)
- MUC6 (mucin 6, oligomeric mucus/gel-forming (gene/pseudogene))
- CD55 (CD55 molecule (Cromer blood group))
- MYO1E (myosin IE)
- RPS6 (ribosomal protein S6)
- ACTG1 (actin gamma 1)
- NALF1 (NALCN channel auxiliary factor 1)
- POTEF (POTE ankyrin domain family member F)
- S100A6 (S100 calcium binding protein A6)
- HSP90AA1 (heat shock protein 90 alpha family class A member 1)
- GREB1L (GREB1 like retinoic acid receptor coactivator)
- TFF1 (trefoil factor 1)
- LAMA4 (laminin subunit alpha 4)
- VCL (vinculin)
- PHLDA1 (pleckstrin homology like domain family A member 1)
- ALCAM (activated leukocyte cell adhesion molecule)
- GRIN2B (glutamate ionotropic receptor NMDA type subunit 2B)
- PITPNC1 (phosphatidylinositol transfer protein cytoplasmic 1)
- GAPDH (glyceraldehyde-3-phosphate dehydrogenase)
- LOC102724023 (glutamine amidotransferase class 1 domain containing 3B)
- CEACAM5 (CEA cell adhesion molecule 5)
- BCAT1 (branched chain amino acid transaminase 1)
- ANTXR2 (ANTXR cell adhesion molecule 2)
- SLC35F3 (solute carrier family 35 member F3)
- TPM4 (tropomyosin 4)
- MUC17 (mucin 17, cell surface associated)
- KLK10 (kallikrein related peptidase 10)
- RPS2 (ribosomal protein S2)
- IER3 (immediate early response 3)
- SOX4 (SRY-box transcription factor 4)
- HMGA1 (high mobility group AT-hook 1)
- PSD3 (pleckstrin and Sec7 domain containing 3)
- CALB1 (calbindin 1)
- MT2A (metallothionein 2A)
- GNAS (GNAS complex locus)
- F3 (coagulation factor III, tissue factor)
- PTPRK (protein tyrosine phosphatase receptor type K)
- PDE4D (phosphodiesterase 4D)
- MUC5B (mucin 5B, oligomeric mucus/gel-forming)
- TFF3 (trefoil factor 3)
- B4GALNT3 (beta-1,4-N-acetyl-galactosaminyltransferase 3)
- TUBA1B (tubulin alpha 1b)
- RPS25 (ribosomal protein S25)
- ITGA2 (integrin subunit alpha 2)
- TUBB4B (tubulin beta 4B class IVb)
- RPS8 (ribosomal protein S8)
- ZFP36L2 (ZFP36 like 2 zinc finger CCCH-type)
- PFN1 (profilin 1)
- RPS24 (ribosomal protein S24)
- RNF217 (ring finger protein 217)
- PDLIM5 (PDZ and LIM domain 5)
- PTMA (prothymosin alpha)
- RPL34 (ribosomal protein L34)
- SH3D19 (SH3 domain containing 19)
- MARCHF3 (membrane associated ring-CH-type finger 3)
- LGALS3 (galectin 3)
- CCND1 (cyclin D1)
- RPL9 (ribosomal protein L9)
- FRMD5 (FERM domain containing 5)
- EGFR (epidermal growth factor receptor)
- EGR1 (early growth response 1)
- PTPRB (protein tyrosine phosphatase receptor type B)
- PCDH9 (protocadherin 9)
- MAML3 (mastermind like transcriptional coactivator 3)
- SERPINE2 (serpin family E member 2)
- SERPINB1 (serpin family B member 1)
- PPP3CA (protein phosphatase 3 catalytic subunit alpha)
- FBXO11 (F-box protein 11)
- RPL36A (ribosomal protein L36a)
- RPL7A (ribosomal protein L7a)
- ST3GAL1 (ST3 beta-galactoside alpha-2,3-sialyltransferase 1)
- RPS14 (ribosomal protein S14)
- CSTB (cystatin B)
- RPS27A (ribosomal protein S27a)
- CLOCK (clock circadian regulator)
- SAMD5 (sterile alpha motif domain containing 5)
- BMP4 (bone morphogenetic protein 4)
- KRT18 (keratin 18)
- ABHD2 (abhydrolase domain containing 2, acylglycerol lipase)
- RIN2 (Ras and Rab interactor 2)
- TBC1D8 (TBC1 domain family member 8)
- KRT19 (keratin 19)
- CALM1 (calmodulin 1)
- KCNK1 (potassium two pore domain channel subfamily K member 1)
- PMEPA1 (prostate transmembrane protein, androgen induced 1)
- CYP3A5 (cytochrome P450 family 3 subfamily A member 5)
- JUN (Jun proto-oncogene, AP-1 transcription factor subunit)
- RPLP2 (ribosomal protein lateral stalk subunit P2)
- EPS8 (EGFR pathway substrate 8, signaling adaptor)
- ITGA6 (integrin subunit alpha 6)
- PPDPF (pancreatic progenitor cell differentiation and proliferation factor)
- GNB1 (G protein subunit beta 1)
- DGKH (diacylglycerol kinase eta)
- PRSS3 (serine protease 3)
- HMGB1 (high mobility group box 1)
- VCAN (versican)

Gene list: Rifaximin_LS 180
Rifaximin perturbation in LS 180 cell line (Tahoe Therapeutics)
